Gene set: acetylsalicylsalicylic acid-1377
Species: Homo sapiens
Database: Harmonizome dataset CMAP Signatures of Differentially Expressed Genes for Small Molecules
Set type: small molecule perturbation
Association: gene-small molecule associations by differential expression of gene following small molecule perturbation
Measurement: gene expression by microarray

Increased expression (99):
ACOX1, ANKRD46, APAF1, ASMTL, ASPSCR1, ATAD2B, ATXN2, AVL9, BCAT1, BCL2A1, BCL6, C2orf68, C5AR1, CBX6, CLIC4, DRG2, DUS2, ENG, ENPP2, EVI5, FASTK, FUZ, GIMAP5, GLG1, GLYR1,
GRK6, GTF3C1, HNF1B, IFIT3, IL6ST, ILF3, ITSN1, KDM2A, KDM5A, KPNA6, KRI1, LDLR, LSM5, MADCAM1, MAFB, MAFF, MAPKBP1, MBD1, MTMR6, NAP1L1, NBEAL2, NUDT4, OGA, PARG, PDHA1,
PIAS4, PIDD1, PLEC, PNISR, PPP1R7, PTBP3, PTGES, RAB5C, RASSF4, RHOBTB3, RLIG1, RRP1, SLC19A1, SLC25A23, SMG5, SNAPC2, SPG7, SPIDR, STAU2, SUGP1, TAF7, TIMM8A, TMEM165, TMEM97, TOX4,
TPI1, TPT1, TRABD, TRMO, TSG101, TSPYL2, UBE2J1, UNC13B, VPS13D, VPS26C, VWA8, WASF1, WDR1, WEE1, WWC2, YIPF2, YIPF6, ZGPAT, ZNF133, ZNF280D, ZNF426, ZNF451, ZNF580, ZSWIM8

Decreased expression (98):
ABCA11P, ABHD4, ACTR8, APOC4, ARAP1, ARMC7, B3GNT1, B4GALT2, BCORL1, BTNL3, C11orf68, CASZ1, CD248, CD82, CHMP1A, CHRNA2, COX6A2, CPA2, CRYBG3, DAO, DBF4B, DDX54, DHRS7B, DRAM1, DSN1,
ELP3, ELSPBP1, EPX, FANCC, FRAT1, GAB2, GJD2, GMEB1, H2AC25, HDAC5, HERC5, HK1, IGKV1D-13, IGSF6, ILK, INF2, IRF7, KCNS1, KDM5C, KIFC1, LMTK1, MAPK3, MCC, MFSD12, MMP2,
MON1B, MPP3, MRM1, MRPL52, MTERF4, MYL12A, NECTIN2, NR1D2, NXPH3, OPHN1, OR10J1, OR7E156P, OVGP1, PARM1, PCDHGB5, PDPR, PEPD, PIGR, PODNL1, PTOV1, PTPN4, RNF122, RNF146, RPL23AP32, SGTA,
SH3GL1, SLC10A1, SLC12A2, SLC7A7, SLN, SREBF1, TAF5L, TIMM10B, TRAIP, TRAPPC11, TRPC4AP, TSPAN32, TXLNA, UBE2NL, UBIAD1, WDR19, WFS1, YY2, ZBTB48, ZIM2, ZNF211, ZNF85, ZNHIT2
